Gene list: PAFAH1B2
Organism: Homo sapiens
Source: Harmonizome dataset CM4AI KOLF21J CRISPRi Gene Perturbation Atlas
Set type: gene perturbation
Association: gene-gene perturbation associations by differential expression of gene A following perturbation of gene B
Measurement: gene expression by RNA-seq
platelet-activating factor acetylhydrolase 1b, catalytic subunit 2 (30kDa). Platelet-activating factor acetylhydrolase (PAFAH) inactivates platelet-activating factor (PAF) into acetate and LYSO-PAF. This gene encodes the beta subunit of PAFAH, the other subunits are alpha and gamma. Multiple alternatively spliced transcript variants have been described for this gene. [provided by RefSeq, Jan 2014] (NCBI Entrez Gene Database, 5049)

Increased expression (216):
CSRP3, TM4SF1, GPR151, ADGRG4, KRT23, IL5RA, SH2D6, TMEM191B, TYRP1, PRODH2, PDYN, PON1, SLC6A4, CARD16, OR1I1, SLC26A1, KLRK1, SPAM1, RSPH6A, GFRA4, DMRTC1B, CEP295NL, HES2, OR6J1, DDX53,
FARS2, SMCO1, FAM81B, DCST1, ASCL3, LVRN, MINPP1, RGPD3, GRIA2, GPR26, ADAD2, GFI1, THRSP, TRPV5, GADL1, IFIT1B, MROH2A, SRMS, LOC124905976, GUCY1A1, GBP4, ZAR1, PROP1, C10orf53, XKR3,
SPATA25, ZNF705D, CCN5, CCDC190, CFAP157, LRTM3, OR56B2, FAM240C, H2BC12L, GARIN4, H1-8, CATSPERZ, VXN, ATP4A, NDP, GDF10, IL4, SIM2, TMEM235, PCDHA6, PCDHA3, RS1, TPBGL, PGC, SH3TC2,
ESR1, MOV10L1, ABCB11, ZAR1L, SAMD11, PGA4, SBSN, C1QTNF9, C1QL4, LAPTM5, PMP2, CPA4, POU3F3, ADGRF5, DAND5, ACTR3C, POTEJ, PAGE3, MT1A, FGF18, ERP27, GPBAR1, APOL6, TECRL, SLC11A1,
CARD9, APOB, NIM1K, CLIC5, CT55, KIF4B, DMBT1, FZD1, KAZALD1, FZD6, SPATA3, WDFY4, C9orf57, CDRT15L2, PPY, THEM5, CYP2D6, LRRC25, MYLK2, OR13G1, IFNE, TGM1, LY6G6D, ESPNL, WNT10B,
OPALIN, STOML3, CXorf58, CSF1R, RGS4, TUBAL3, TG, SNTN, TH, KCNH3, LRRC38, FCAR, SYNGR4, OR52N4, BCL2L15, CD28, RPL6, GOLGA8O, GSS, GGTA1, C7orf25, GSE1, TDRD1, KCNH1, RBSN,
PEX12, MARCHF4, KCNG2, PTPRG, DCAF4L1, GJA4, GCOM1, UBA52, ABCC6, TUBD1, METTL15, LINGO2, BABAM2, ARFGEF1, ACAP2, CHPT1, PTPN1, OPRM1, CYP3A43, CARD19, PHETA1, FOXO6, MASTL, POM121C, MAN2B2,
ZNF490, LARS1, SCCPDH, NPAP1, TAF13, WDSUB1, CSNK1G1, PGBD4, CAP1, MBD4, ZNF646, RPL15, SRXN1, TCEA1, CDK6, EMP2, SLC15A2, TMEM132B, ZNF878, MTCL1, TSPAN10, SOWAHC, JUND, SUDS3, SNRPD2,
ZNF891, PLXNA2, FGFR4, PPIG, THAP1, TMEM269, RPL13A, LRP1B, DPP8, SRRD, TM9SF4, AMACR, CDKN3, SLC8A2, ALG2, ZFP36L2

Decreased expression (96):
CRHR1, ZNF221, LRRC66, PBK, PDE6G, PLEKHG6, LEP, H2BC12, CIBAR1, SLC25A32, SH2D7, ACP4, ZBTB7B, PAFAH1B2, TMT1B, PTPRO, IGFL4, FBXO32, REXO4, SPINK6, CIITA, RCSD1, AOC1, IRX5, MEIG1,
KCNE2, SOX18, NTRK2, RSPO3, SPDYE6, COL17A1, SVOP, UTS2B, CFAP61, GPR150, GRAP, TMEM132E, SLC17A6, MTMR11, EIF4E1B, FOSB, HMOX1, HYDIN, POLR2J, SMAD4, PABIR2, SUZ12, RAP1B, CCNL1, ZNF70,
FKBP11, GFPT1, SULT6B1, ZC3H11C, BCKDHA, PROCR, HP1BP3, BAIAP3, OSBPL6, ARSJ, PIK3R2, STEAP1, POMK, PPP1R11, CYBRD1, SRSF8, PTRHD1, FEM1A, PON3, PSMD13, PMPCA, DIS3L2, SLC8A3, PHYHIP, ARSL,
CD70, ACSBG2, ARID5A, CACNB1, LZTS3, ILDR2, SMPD4, C11orf42, TGFB3, SHBG, RNF11, ENOSF1, NFIA, KIF3A, THADA, SH2B1, BRINP1, TLE4, BCL10, HECTD4, MCM7
